Organism: Homo sapiens
Source: Harmonizome dataset LINCS L1000 CMAP Signatures of Differentially Expressed Genes for Small Molecules
Set type: small molecule perturbation
Association: gene-small molecule associations by differential expression of gene following small molecule perturbation
Measurement: gene expression by L1000 assay

Increased expression (68):
1060P11.3 ADGRE5 ADGRF5 ADH5 AHR ARF4 ARHGEF3 ARL6IP5 BEX3 C1orf54 C6orf62 CALR CD59 CDH11 CDK5R1 CDKN1A CEMIP CFI CHI3L1 COL3A1 CXCL14 CXCL8 DCN EDNRB EXOSC4
FAP FRZB GDF15 GPR137B HERPUD1 IER3 LMO2 LRRC17 LTBP1 LUM LXN MAN1A1 MGP MLLT11 MTA1 MUC5B MYO1B NEAT1 NEDD4L PDGFC PFN2 PHLDA1 PLAT PLPPR4 RAB29
RGS5 RHOBTB3 RNF167 SCD SEL1L3 SLC2A10 SPINK1 SPRY2 SRGN STOM STX1A TBC1D9 TBX2 THBS2 TMT1A TSPAN13 TXNDC9 YWHAE

Decreased expression (17):
ALOX15B, CKB, CLDN1, CYP4B1, DLK1, ERBB2, GAL, ID2, IMPA2, IRS2, LDOC1, MCOLN1, MICALL1, MX1, SCGB2A2, TLE4, XIST

Gene set: BRD-K46373671_-666_HA1E_6.0_h_10.0_um
